Organism: Homo sapiens
Source: Enrichr library L1000 Kinase and GPCR Perturbations
Set type: genes differentially expressed after knockdown, knockout, mutation or overexpression of the named gene
Resource: https://clue.io/

Up-regulated or higher (300):
TAAR3P, GFM1, ANKRD55, SPN, ZC3H7B, RGS6, OR7E19P, DOCK5, MIER2, TMUB2, HECW1, DGCR11, PAPPA2, AMZ2, MRPL52, RRBP1, ERCC4, ZNF197, ST8SIA5, EML2, MADCAM1, SLC35H1, INPP5J, DCHS2, CRYGB,
HOXD3, IKZF1, AUH, ZNF580, PLPP2, CYP3A4, MNX1, BUD31, ZMIZ1, RUNX1, IKZF4, ALDOAP2, FAXDC2, RPL23A, AIFM1, PLPPR2, ASL, PTPRT, CZIB, CD3E, RPL7A, CARS1, DFFB, ARHGAP33, IGF2R,
TIMM23, LIM2, SSX3, C10orf95, TYMP, MTHFS, EFCAB6, TALDO1, PPP1R26, ZFAND6, TMEM214, MMP19, STX2, VSX1, PRPF3, OR12D2, TEX264, LOC100131510, NRG2, NLE1, MAPKBP1, PDE1C, ATG10, FMO6P, BMP8B,
MYOG, KCNMA1, RPAIN, KLK1, DRD5, LPO, SCN10A, LUZP4, EIF4E2, MC2R, COL11A2, TBCB, TAAR5, UBXN2B, RHOF, GPR45, LOC80054, ISOC2, RAB2A, DDX23, TSPY1, DPP6, CSN3, SMCO4, MC5R,
USE1, ABCG4, TRMO, LONRF3, OR1G1, NELL1, TGM2, OR7C2, F2RL1, ZNF263, RNF208, CDK16, ZNF236, TMEM147, PCDH1, TLX1, BTNL3, OR6A2, RPL27, TNK1, KCNAB3, TRPC2, OPCML, TSPO, PILRB,
SEC22B, TRIM9, TXLNG, WWP2, RPL41, TBXT, SFTPC, KCNIP2, KLF4, NUP214, NTM, RPL13, PCBP3, CABP5, KLF5, KAT8, ACOX3, RPS17, ZNF473, BSN, CLDN16, KCNJ5, PTCD3, ECHDC2, FOXO3,
OCRL, GNAS, TRIM15, ARHGEF11, ENTREP3, HAP1, RGS12, ESRRB, MYC, CA14, KRT83, SURF1, VCPIP1, PNMA2, GRIK2, NYX, LSM4, KCNA2, DNPH1, RPS24, SLC38A10, CYP2A7P1, CDH4, TPH1, PPARD,
TAS2R16, AKAP6, PEX11A, CERT1, EIF3D, GK, RPL28, TIAM2, CREB3L1, PAPOLA, CHRNA2, NRP2, LRRC23, HAND2, NCSTN, SCAND2P, MCUR1, CPNE7, MLH3, KRT35, LAS1L, GPR107, EML3, TAFAZZIN, FSTL4,
NR6A1, AGA, BCAN, NSUN7, WDR83OS, ANAPC10, NOP16, CEP152, ALDH1L1, CD300C, NCKAP1L, GRIN2C, GATAD2A, MPP1, CXCR5, CFAP74, SPINT3, CACNA1F, TBX4, ATP4A, NMT1, KIR3DX1, TNR, DNAJA4, KIR3DL3,
TARS1, PDE11A, AMFR, NAXD, ITIH3, TMEM212, RPS3, BCKDHB, DRICH1, EIF2B5, ARGLU1, SIGLEC7, ANGEL1, LARS1, USP29, CCL16, TNFAIP8, LOC100131825, GPX4, GOLGA8A, MSRA, EIF3A, ETV6, PTAFR, ATP6AP1,
NOL12, PILRA, TGFBRAP1, SRGAP3, SLC66A3, ACR, RPL37, PARK7, EXOSC5, PPP1R10, BRCC3, KIR2DS5, IL23A, ITPA, OR7A17, MELTF, AMBN, ERN2, PDCD5, ZCWPW1, HTR3B, PTPRJ, GPR176, POM121L9P, ZSCAN5A,
ITGAX, C22orf46P, RPS8, FCGR2C, RPS10, LOC100129648, POLR3D, LOC100508797, ZFHX2, BAG4, EEF1A1, NFKBIB, LAMA4, IGHMBP2, GLB1L, HDAC11, RPS18, BBIP1, PPAN, KIF20B, CD101, PLTP, SIL1, MZF1, KCNJ10

Down-regulated or lower (300):
ACTG1, ACTR3B, ACVR1, ADAM7, ADCY2, ADCY8, AGBL2, AHI1, AMOT, ANKS1B, AP1S2, APOF, ARID3A, ARR3, ATAD2B, BLCAP, BMX, BTN2A1, C1orf216, CABP2, CACNA2D1, CACNB1, CASP10, CCDC81, CCL27,
CCNT2, CD72, CD79A, CDC20, CDC45, CDK1, CDK4, CDKN2A, CDS1, CELSR1, CEP68, CFAP298, CFAP46, CHD5, CHFR, CHPF, CNTNAP2, COBLL1, COX11, CPLANE1, CTDP1, CYP2A13, DBT, DCK, DGCR8,
DHX16, DNAJB1, DNAJC22, DND1, DOCK9, DOT1L, DPY19L1P1, DRD4, EDDM3A, EGR4, EHD3, EIF4EBP2, ELP3, ELP6, EPHB2, ERMAP, EXOC6B, FANCF, FBXL18, FBXL4, FDPS, FOXA1, GABRG2, GALR2, GARS1,
GCH1, GDF11, GDNF, GIT2, GJA8, GLIPR1, GLRX3, GNAT3, GPN2, GRM1, GTSE1, GUK1, GZMK, H3-3B, H4C5, HCG4B, HELLS, HNRNPDL, HPX, HSF1, HTR2C, ICOSLG, ID2B, IFNA6, IFT25,
IGFBP5, IL4R, IQCE, KCNA3, KIF5C, KLF13, KMT2D, KPNA5, KPNA6, KRABD4, L3MBTL1, LARS2, LDB1, LEMD3, LHX1, LPCAT1, LRFN3, MAGI2, MAK, MAN1A2, MED17, METTL3, MMACHC, MMP11, MMP24,
MPL, MRTFB, MS4A6A, MSMO1, MTERF4, MTMR12, MTNR1A, MYEF2, MYH7B, MYLK3, MYO10, MYO5A, MYO7B, NABP1, NCS1, NDUFAF7, NDUFS3, NEDD4, NFYA, NLRP3, NME6, NPVF, NR2C1, NRF1, NRSN2,
NSDHL, NTSR2, NUP153, NYNRIN, OCA2, OPA1, OPRM1, OPTN, OR10C1, ORC4, OTUD7B, P2RY10, PACRG, PCDHGA11, PCNP, PDC, PDE3A, PDE6H, PGAP6, PI4KA, PIGC, PIGL, PIK3C2B, PISD, PITX2,
PKN2, PLAGL2, PLEKHH3, PMCH, POFUT2, POLD1, POU3F3, POU6F2, PPID, PPP1R12A, PPP1R3A, PPP2CB, PPP3CB, PPP4R2, PRCP, PRDM10, PRDM13, PRDM5, PRKAA1, PRKAR2B, PRMT2, PSG2, PSMA5, PTGES3, PTPN3,
PTTG1, PWP2, PYHIN1, QRSL1, RAD54L, RAG2, RASAL2, RBPJL, REL, RFWD3, RFX3, RHOC, RITA1, RNF103, RNF25, RNF7, RPL10, RPL19, RPL3L, RPP14, SAP130, SBSPON, SDF4, SEC24B, SERINC1,
SERINC5, SERPINA7, SERPINB9, SGCD, SH2D3C, SIDT1, SLC12A7, SLC28A2, SLC2A4RG, SLC5A6, SLC61A1, SLC9A2, SMA4, SMARCC2, SNRPB2, SPECC1L, SPHK2, ST13, ST8SIA2, STMN1, STX3, STX6, SUGCT, SYN3, SYNE1,
TAF1B, TBX19, TEDC2, TELO2, TK1, TLR7, TMCO1, TMEM156, TOP2A, TRAV8-3, TRIM33, TSPAN2, TSR2, TTC4, TTLL3, TTTY15, TXNDC9, UBA7, UBE2D1, UBE2D3, UCP1, UEVLD, USP10, USP13, USP25,
USP6, VCX2, VSIG10, WNT16, YAP1, ZFY, ZMYM1, ZMYM3, ZNF117, ZNF177, ZNF202, ZNF248, ZNF33B, ZNF35, ZNF43, ZNF432, ZNF440, ZNF460, ZNF480, ZNF549, ZNF576, ZNF613, ZNF652, ZNF79, ZSCAN16

Gene set: GPR87 knockdown 96h HT29
